# AC-14-JQ68_1uM

Organism: Homo sapiens
Source: Harmonizome dataset NIBR DRUG-seq U2OS MoA Box Gene Expression Profiles
Set type: drug perturbation
Association: gene-drug perturbation associations by differential expression of gene following drug perturbation
Measurement: gene expression by RNA-seq

Dose=1uM, 7-(4-Carbamimidoyl-benzoylamino)-3-(3-methyl-butyrylamino)-heptanoic acid (GPI 562) (Novartis, 9908440)

Increased expression (13):
PPIH, GAPDH, MYL6, RPS28, MYL2, CDC20, MRPL52, IQUB, RPS18, RPS16, HLF, CANT1, TRAP1

Decreased expression (12):
PNRC2, PLIN2, FTH1, HSDL2, TK2, MIF4GD, UBE2O, VEGFA, TTPAL, RPUSD2, GPATCH8, DUSP12

Link: https://pubchem.ncbi.nlm.nih.gov/compound/9908440
